CLN8
Homo sapiens, Harmonizome dataset CM4AI KOLF21J CRISPRi Gene Perturbation Atlas

ceroid-lipofuscinosis, neuronal 8 (epilepsy, progressive with mental retardation). This gene encodes a transmembrane protein belonging to a family of proteins containing TLC domains, which are postulated to function in lipid synthesis, transport, or sensing. The protein localizes to the endoplasmic reticulum (ER), and may recycle between the ER and ER-Golgi intermediate compartment. Mutations in this gene are associated with progressive epilepsy with mental retardation (EMPR), which is a subtype of neuronal ceroid lipofuscinoses (NCL). Patients with mutations in this gene have altered levels of sphingolipid and phospholipids in the brain. [provided by RefSeq, Jul 2008] (NCBI Entrez Gene Database, 2055)

Set type: gene perturbation
Association: gene-gene perturbation associations by differential expression of gene A following perturbation of gene B
Measurement: gene expression by RNA-seq

Increased expression (232):
RAB41, BSND, CELF3, CELF6, NANOS2, CX3CL1, PDIA2, NDST4, EYS, AMTN, OR2AG1, METRNL, IGFL2, ACTL10, ACTL8, SPDYE6, FAM3D, TMPRSS11A, C19orf73, NYAP2, NR1H4, SLC26A9, CST9L, PAX2, CBLC,
GRIA2, TCEAL7, ABCA4, IL18R1, PRSS21, FAM81B, GPT, RBP4, SLIT1, APOA1, CD226, SPHK1, UBE2NL, SSTR5, ASPA, DIRAS2, GFI1, RFPL3, BSX, PTGER2, RIMBP3C, TREML1, B3GNT6, YEATS4, FOXD1,
ACKR5, CCN5, STYXL2, SELP, GBP1, C3AR1, ST6GALNAC1, HTRA4, SPRR2B, FMOD, PKD2L1, TRARG1, CCDC187, SPMIP10, ERLN, ANKRD42-DT, CIMAP1D, SMIM45, CTXND1, H3-7, TMEM225B, CBY2, CHCT1, C20orf202, CYP4F3,
BDKRB2, FGFBP1, ABHD15, CDKN2A, S100P, CCR8, TLR8, SIM2, LOC124901872, CD48, PTGDR2, FRK, GPR132, LY6K, CARM1, ARL14EPL, OR7D2, C4orf50, MROH5, RNF183, CSF3, MOV10L1, LRRC72, GDA, NLRP6,
ANKRD20A1, APLNR, ITGB3, MYF6, VAX2, GSTA2, CLEC7A, CHCHD4, TBPL2, ESAM, KRT15, CYP4X1, ZMYND12, ZNF674, DMTN, GPR62, GTF3A, LHX5, LY96, RGS11, VSTM1, THBD, CHI3L2, P2RY13, RSPH10B,
CYS1, SH2D4B, SLC6A13, CYP4F22, SIRPG, SAMD5, F2RL2, CHIT1, CAMK2A, GCOM1, CTAGE9, CXCR3, RESP18, TMIGD3, C5AR2, GLT6D1, APOL5, HEPN1, APOL1, PHOX2A, SYTL4, CEACAM20, TGM5, GRAP2, SLC17A1,
FCER1G, A1CF, SLC18A3, SYNE3, APOL6, WNT2, BCL2L15, CSDC2, GALNT5, MOS, AOC1, CLEC1A, GGN, SERPINB4, LAMB3, ADAM18, LANCL3, PF4V1, MLC1, TMPRSS13, PTGES3, CFAP54, TNC, TMEM209, PIAS4,
RANBP1, RELN, SLC12A9, CACNA1E, RPL35A, IK, KIAA1549, UST, CXADR, PARVG, ABCC3, ANKRD61, SMIM15, TMEM129, C1GALT1C1, F10, BTBD19, TJP1, SLC30A8, GALNTL6, DTX3, TRMT112, ACSS2, UBXN10, NOP10,
MST1, MPP7, DDR2, COA6, MAD2L1, PRR7, EML3, POLR1F, BTD, FLRT2, HILPDA, NDUFA13, HLA-C, AMY2B, RWDD4, SAMD4B, SCD5, TPBG, UBR3, KYAT3, PHF10, INHBA, ST8SIA6, ZP3, ARMC7,
ZIC1, ACBD7, DNAJC2, ARL6IP4, MFN2, ATL3, MTG2

Decreased expression (92):
- SYNJ1 (synaptojanin 1)
- H4C12 (H4 clustered histone 12)
- ULK2 (unc-51 like autophagy activating kinase 2)
- C1orf116 (chromosome 1 open reading frame 116)
- PANO1 (proapoptotic nucleolar protein 1)
- ARG1 (arginase 1)
- APLF (aprataxin and PNKP like factor)
- REM2 (RRAD and GEM like GTPase 2)
- ZNF449 (zinc finger protein 449)
- RILPL2 (Rab interacting lysosomal protein like 2)
- GPC3 (glypican 3)
- SNORC (secondary ossification center associated regulator of chondrocyte maturation)
- DOCK5 (dedicator of cytokinesis 5)
- NXPH4 (neurexophilin 4)
- PTX3 (pentraxin 3)
- SELENOK (selenoprotein K)
- VTCN1 (V-set domain containing T cell activation inhibitor 1)
- SLX1B (structure-specific endonuclease subunit SLX1B)
- SERPINE3 (serpin family E member 3)
- MAGEA4 (MAGE family member A4)
- TMEM215 (transmembrane protein 215)
- MUC1 (mucin 1, cell surface associated)
- P2RY2 (purinergic receptor P2Y2)
- GNAT2 (G protein subunit alpha transducin 2)
- SHISA7 (shisa family member 7)
- HES2 (hes family bHLH transcription factor 2)
- SLC49A3 (solute carrier family 49 member 3)
- NPSR1 (neuropeptide S receptor 1)
- SHOX (SHOX homeobox)
- FAIM2 (Fas apoptotic inhibitory molecule 2)
- NDRG1 (N-myc downstream regulated 1)
- CDH10 (cadherin 10)
- LOC107986837 (uncharacterized LOC107986837)
- OR2AT4 (olfactory receptor family 2 subfamily AT member 4)
- WNK4 (WNK lysine deficient protein kinase 4)
- TEX11 (testis expressed 11)
- GDPD3 (glycerophosphodiester phosphodiesterase domain containing 3)
- NT5C1B (5'-nucleotidase, cytosolic IB)
- GLOD5 (glyoxalase domain containing 5)
- LHCGR (luteinizing hormone/choriogonadotropin receptor)
- UPK3B (uroplakin 3B)
- IL19 (interleukin 19)
- NPPA (natriuretic peptide A)
- UBQLNL (ubiquilin like)
- TASP1 (taspase 1)
- TNFRSF13C (TNF receptor superfamily member 13C)
- KLHL26 (kelch like family member 26)
- GRIK3 (glutamate ionotropic receptor kainate type subunit 3)
- TNNC1 (troponin C1, slow skeletal and cardiac type)
- JUNB (JunB proto-oncogene, AP-1 transcription factor subunit)
- PPM1L (protein phosphatase, Mg2+/Mn2+ dependent 1L)
- ASCC1 (activating signal cointegrator 1 complex subunit 1)
- PPFIA1 (PPFI scaffold protein A1)
- OSBPL10 (oxysterol binding protein like 10)
- PDE6D (phosphodiesterase 6D)
- CDKL4 (cyclin dependent kinase like 4)
- PLK3 (polo like kinase 3)
- RAVER2 (ribonucleoprotein, PTB binding 2)
- CABIN1 (calcineurin binding protein 1)
- ZNF583 (zinc finger protein 583)
- MORN1 (MORN repeat containing 1)
- PIP4P2 (phosphatidylinositol-4,5-bisphosphate 4-phosphatase 2)
- RPS21 (ribosomal protein S21)
- STBD1 (starch binding domain 1)
- GNG3 (G protein subunit gamma 3)
- COL5A2 (collagen type V alpha 2 chain)
- TMEM171 (transmembrane protein 171)
- PTPN3 (protein tyrosine phosphatase non-receptor type 3)
- FEM1B (fem-1 homolog B)
- MSTO1 (misato mitochondrial distribution and morphology regulator 1)
- PLAUR (plasminogen activator, urokinase receptor)
- ENTREP2 (endosomal transmembrane epsin interactor 2)
- NUTM1 (NUT midline carcinoma family member 1)
- SUPT20H (SPT20 homolog, SAGA complex component)
- LAYN (layilin)
- CFAP96 (cilia and flagella associated protein 96)
- FLNA (filamin A)
- RFC5 (replication factor C subunit 5)
- RNF157 (ring finger protein 157)
- CISD3 (CDGSH iron sulfur domain 3)
- SLC67A1 (solute carrier family 67 member 1)
- TMC2 (transmembrane channel like 2)
- CNST (consortin, connexin sorting protein)
- USP54 (ubiquitin specific peptidase 54)
- FGF14 (fibroblast growth factor 14)
- ARHGAP31 (Rho GTPase activating protein 31)
- ZSCAN21 (zinc finger and SCAN domain containing 21)
- SDHAF4 (succinate dehydrogenase complex assembly factor 4)
- CD200 (CD200 molecule)
- CDC42EP1 (CDC42 effector protein 1)
- LYG2 (lysozyme g2)
- NMT2 (N-myristoyltransferase 2)
